# proguanil

Organism: Homo sapiens
Source: DSigDB
Evidence: expression signature from Connectivity Map microarrays

Down in HL60 cells (2):
POLH, RPS11
